Organism: Homo sapiens
Source: Harmonizome dataset LINCS L1000 CMAP CRISPR Knockout Consensus Signatures
Set type: gene perturbation
Association: gene-gene associations by differential expression of gene A following perturbation of gene B
Measurement: gene expression by L1000 assay

Increased expression (250):
FIS1, METRN, RNASE6, SLC1A1, GPRC5A, APOC1, DLK1, LCN2, MLF1, HSPB1, SYNGR3, NNMT, TFAP2C, ALCAM, CNPY3, PLK1, IPO13, PLK2, GALC, TAGLN2, NMU, LTF, ALDH2, DEFB1, GLOD4,
CYP4B1, ALDH3B1, ADD3, CD1E, EVI2A, ERBB3, HLA-DQA1, TPPP3, BTK, PADI2, FOLR1, ATXN10, CSGALNACT1, ALOX5AP, IL18, NID2, YME1L1, RGS1, CHAC1, KLK8, TARBP1, TMEM14B, SRGN, FGFR3, ZSCAN18,
MSLN, MAP7, LAPTM4B, RAB11FIP1, CCP110, RETREG1, LST1, XPNPEP1, RHOB, FPR1, ZDHHC11, TRAPPC3, PLBD1, GNAQ, CENPU, MSRB2, PTGES, ATP6V1D, FAR2, SH3TC1, COL9A2, COBL, BIRC3, MAPK1IP1L, BEX4,
MYB, CD4, DEPP1, MNDA, PPP1R3C, CAPG, CDKN3, S100A12, CETN2, FAM107A, SELL, JCHAIN, CD48, DNTT, DLGAP5, RNF144A, SELPLG, DSE, IL7R, CHI3L1, HSPA2, CORO1A, ARG1, RNASET2, NEK2,
LY86, DPYSL2, TFRC, CFAP45, LXN, CNIH1, KLK5, CTSS, LZTFL1, BHLHE41, NEBL, CD86, CRK, ITGA4, FOXJ1, FCGR2A, RBX1, LY96, PTP4A1, THBS2, FXYD2, MBOAT7, ERBIN, GATM, NPTX2,
ITGAE, TIMM9, VAMP8, PAN2, BAX, APOBEC3B, ZFP36L2, CLU, RRAGA, DCT, CHPT1, MLPH, ZBBX, IFI16, SOD2, ZEB1, PDGFC, IER5, ITGB2, ZKSCAN1, PDP1, GAS6, LAT2, DNPH1, ENPP2,
GMFG, DHTKD1, RFC2, TPD52L1, GADD45B, FAM111A, ATP5MC2, ANXA3, IFT122, MRPS18B, ARHGAP15, PBK, ICAM2, HLA-DMB, CKS2, DHRS3, SLC2A5, MZB1, MEA1, RNF167, LILRA2, NR3C1, TBC1D8, TOR3A, TENT5C,
CYBRD1, HCLS1, CD1B, HDDC2, HOMER2, RMND1, SLC35A3, NPC2, TSC22D1, LAPTM5, RSL1D1, MRPL40, MRPL33, HAUS4, CA8, LAMA4, LARP4, MAGED1, PRKCB, FGFR1, DAPK1, CD300A, PFKM, KLK11, GNPTAB,
CDS1, PNMA8A, UGCG, FABP7, RPS27L, BACE2, P2RX5, GPX1, NME4, COG7, ABHD11, MYRF, TADA2A, MNS1, NCOA4, LCP1, DUSP10, GNG10, ZNF394, MS4A3, CTSV, IRS2, EHBP1, UBE2L6, POLR2F,
KCNN3, HAL, STC1, HMGCS1, CD55, PPP1R15A, S100A8, NUP37, AHR, TPM4, CD53, CXCR4, LMO2, GTF2H5, SLC7A7, EPX, CFD, CCDC28A, LBH, C1orf54, GPRC5B, TFDP2, DALRD3, ARPC1B, BBOF1

Decreased expression (249):
CXCL14, HS2ST1, AKR1C3, G0S2, MMP1, ASPH, ZDHHC6, AQP3, LYN, TGFBR3, FABP4, PLAT, HERPUD1, KRT14, KRT17, OLFM4, MSX1, CCL20, GOLGA8A, AKR1C2, LAMB3, SFN, SPINK1, OSBPL10, IL17RB,
PRDX2, KRT5, ACSL5, AKR1C1, POSTN, PGAM1, TIMP3, ABCB1, MYH11, FNDC3B, CEACAM1, S100A2, LGR4, SELENOP, ACKR3, SNAP25, CALCA, IGFBP5, CTSC, PDGFD, SPRR1B, SERPINA1, PLS3, CCL4, SERPINB5,
TENT5A, MKNK2, LPCAT1, KRT16, SNAI2, XPO7, CCND2, TFF3, PROCR, EIF5B, GNAS, SCAND1, LGR5, KRT6A, TBX3, CD320, LOXL1, FOXF1, NR2F1, GRK5, TIMM22, PCSK5, GIPC2, RECQL, GOLT1B,
PDGFA, AKR1B10, CXCL6, FGF9, ADGRL2, MMP12, NECTIN3, ATP1B3, HPGD, HLA-C, AKAP8, PDE3B, RPL10, MAF, TSPAN7, NPTX1, ALDH1A3, MECOM, MXI1, ISL1, COL4A5, CEACAM5, HNMT, BCHE, PTPRE,
HLA-B, MIR22HG, TUBB2A, ANXA5, MCTP2, BTG1, PAM, ADO, PLOD2, IL32, CXCL2, GLA, VSNL1, SLC2A6, TUBB2B, NES, STK26, DSP, NFAT5, CRIM1, SS18L1, CIDEC, DEFA5, HOPX, NPTN,
COL5A2, HMG20B, PFKFB3, EIF2S3, SCG5, CEACAM7, ZDHHC17, FNDC3A, CDO1, ASPN, COL3A1, PLXNA1, DMXL2, PCK1, CLCA4, GZMB, TNC, TOX3, FGFBP1, JAG1, LRP4, UGDH, MAB21L2, LUM, TENT4A,
TPH1, SPATS2L, GABRP, FADS3, MARK1, FABP1, UGT2A3, TPBG, LPP, CRABP2, KHDRBS3, PLA2G2A, AGAP1, ETS1, CXADR, FERMT1, LAMC2, TSPAN12, CPE, MPPED2, OLFM1, CAMKK2, SLC35G2, GLS, NPY1R,
CES1, PCP4, PRKD3, JMJD1C, SGCG, ZG16, ASAP1, SEMA6A, SCRG1, HOXB6, SMAD7, COL15A1, STON1, DYNC1LI2, CEACAM6, PDHX, ARPP19, SEPTIN10, UBA2, FAM168A, KCTD14, CYTL1, SLC20A1, SEMA3G, GOLM1,
CAVIN3, MEX3C, SNHG14, RABEP2, GABRE, COBLL1, SH3BGRL3, ANKRD12, PLIN1, RBM6, TAGLN, PSMB3, GCH1, ADIPOQ, SLCO4A1, NAT1, PJA1, APC, CCL8, ADIRF, MPZL2, PCOLCE2, ANK2, PKP1, PLCB3,
IL1RAP, PPP2R2B, CADPS2, DAZAP1, ZMIZ1, ZNF804A, KRT6B, GNLY, SPART, MATN2, NHS, CCL18, TRPS1, MYRIP, MED1, SETBP1, ADAMTS5, TGFBI, CARD8, LPIN2, GBP2, TUBA4A, CAPN6, RB1CC1

Gene set: DDC
dopa decarboxylase (aromatic L-amino acid decarboxylase). The encoded protein catalyzes the decarboxylation of L-3,4-dihydroxyphenylalanine (DOPA) to dopamine, L-5-hydroxytryptophan to serotonin and L-tryptophan to tryptamine. Defects in this gene are the cause of aromatic L-amino-acid decarboxylase deficiency (AADCD). AADCD deficiency is an inborn error in neurotransmitter metabolism that leads to combined serotonin and catecholamine deficiency. Multiple alternatively spliced transcript variants encoding different isoforms have been identified for this gene. [provided by RefSeq, Jun 2011] (NCBI Entrez Gene Database, 1644)
Link: https://ncbi.nlm.nih.gov/gene/1644
